# BF-27-HP68_1uM

Organism: Homo sapiens
Source: Harmonizome dataset NIBR DRUG-seq U2OS MoA Box Gene Expression Profiles
Set type: drug perturbation
Association: gene-drug perturbation associations by differential expression of gene following drug perturbation
Measurement: gene expression by RNA-seq

Dose=1uM, Argyrin A, Apoptosis Inducers;Proteasome Inhibitors;GFM1 inhibitor targeting GFM1 (Novartis, 11104823)

Increased expression (5):
GBP5, PPP3CA, NKD1, GVQW3, NXT1

Decreased expression (487):
PSMD13, PDRG1, PTMA, CDC45, SCAND1, SKA2, PEBP1, HBP1, CAPZA1, AP2A1, AAR2, MTCH2, RPN1, ATP6V1D, TMEM98, POLR2C, ACTL6A, IGFBP6, HINT2, RRM2, URI1, NOL9, MAPKAPK3, NFIB, FOXP1,
SPPL2A, PLEC, TSR3, P4HA2, FRMD8, MRPL54, RAB5IF, RANGRF, PBRM1, BAG1, RCAN3, PGK1, SLC35D2, POLR3H, ENAH, PIP4K2C, AGO3, PACSIN3, BNIP3L, VTA1, LSM1, PCLAF, GAS6, SEPTIN11, ARL6IP1,
BEX2, PLIN3, E2F1, RPL17-C18orf32, SNRPG, PARD6G, HEXIM1, MYDGF, ANP32A, ASB6, MPC2, PPP4R1, METAP1, PRR13, ELP3, VKORC1, ARPC3, CRABP2, UBE2D3, FAHD2B, NEFL, TYMS, MAGEA3, NAGK, STK24,
MRPS18C, FXR1, DPYSL2, ALKBH7, PMVK, DTD1, MSMO1, DPY19L1, LRPAP1, ILF2, PPP2R2A, ATG10, FBXO22, TUSC2, DRG2, GDI2, SERTAD1, MCRIP1, VSTM1, NOMO2, SNUPN, ZNF644, CYBC1, RMDN3, EXOSC6,
DPM3, DHX40, FBXW5, COMMD4, ACTR1A, PPP1CB, TNNT2, BAG2, ARMC8, SMIM20, PIP5K1A, GINS2, DHRS2, AVL9, RAB6B, CEP89, DLST, SERPINH1, NCOR1, KIFC1, PRC1, HNRNPF, MRPL53, HMOX2, DST,
CHAF1B, JADE1, BCS1L, RHNO1, CCDC43, YWHAZ, PTPRA, TSPAN17, WDR73, CHMP1A, TOMM70, BCKDK, SP100, SIVA1, KCNN4, ZDHHC12, FYTTD1, DFFA, DNAJA1, CCDC34, GNAI3, SLC19A1, SETD2, KBTBD4, SERINC1,
LEPROT, GPX1, CHMP1B, S100A13, RHEB, RUFY1, ALDH3A2, SIPA1, LAMTOR5, OXSM, ANLN, IST1, PXMP4, APOBEC3B, TIMM8B, BLOC1S6, STARD4, SDSL, RPL10L, ARHGAP11A, TBCC, CENPH, UMAD1, LTAP1, MRPS7,
SOD1, POLE4, PDCD10, SNRPC, ISOC2, ADAMTS12, DTYMK, BTBD1, PPP4C, SUPT4H1, SLC39A14, BTG3, GOLGA7, FAM174C, VPS33A, SEC22C, SCFD1, DHCR24, HOXB7, YBX1, ZFYVE19, SF3B5, PFKM, SPACA9, NDUFB11,
RBFOX2, MED8, EMILIN2, TSEN54, RXRA, CRLS1, CHMP7, PTP4A2, ITGA5, RAI1, IGFBP7, MARCKSL1, CCNK, IDH2, FEZ2, FANCC, CDKN2C, CPSF6, C1QL1, FXN, C1QTNF2, CENPV, CDH4, ERH, DPEP3,
DHPS, COG4, PSMB5, CADM1, MRPS23, MICALL2, SRFBP1, B9D1, BCKDHA, AEBP2, TPI1, GM2A, CLEC11A, RRP36, MTMR12, TBC1D13, PPP3CB, FOXK2, PRDX4, SRSF9, RPS3A, PRRC1, ZNF599, DROSHA, DHX33,
MED7, UCK1, CCNI, TRIM27, PDHA1, SMC4, MCM3, ZC3HAV1, KLHL2, NAMPT, PPIE, ARHGAP10, DTD2, RUNX2, PRXL2C, RTCB, MELK, MRPS22, ASPSCR1, RRAS, HYOU1, MNAT1, MAP7D1, PAQR4, TPX2,
SREBF2, TNFSF9, GTF2F1, MCM8, ETF1, NCBP1, TP53I11, XTBD1, COPS2, PPIL2, IFNGR1, HAGHL, DNAJB1, PPOX, ARPIN-AP3S2, NCAPH, ATF7IP, NRM, UBA2, LSM4, MAPK6, MAEA, ALKBH5, STK16, EGFL7,
CRIPT, POLR3C, PROSER2, UACA, CD63, MRTO4, NR6A1, SNX17, IFT57, HSBP1, VDAC2, TMEM223, CPSF2, SPRYD4, SAMM50, LSM6, SMAGP, CASP6, ACOT8, LNP1, GPSM2, SIRT2, LETM1, PMEPA1, C1orf122,
TUBA1A, ECHS1, ANXA5, MIEN1, GAMT, ZNHIT1, MRAS, RBM7, PSPC1, RAB11FIP4, SF1, BMPR2, NDUFB2, SERINC3, PDIA4, NR2C2AP, MVK, RNASEH2A, LAMTOR4, STX10, UBE2M, SCO2, ERGIC1, MMP2, DNAJC15,
CHMP4B, CCDC24, FIS1, RPL11, RPF2, TMEM222, DCTN6, BCAP31, GEMIN7, ARFGAP3, SNX12, PIGT, CSTF2, DERPC, INTS14, SYAP1, GPC4, C19orf33, SLC2A8, SIPA1L1, C6orf89, YIPF6, ARID5A, FHL2, MEIS1,
SUGCT, ANAPC15, PNPO, ACKR3, EIF4G3, HSD17B4, NELFCD, STOM, IL32, SMIM29, BHLHE40, LYN, MGST3, R3HCC1, MRPL30, UBR7, MYO1E, TM7SF3, SRSF3, HAPLN1, HSPA4, CSTF2T, RNGTT, GTF2H1, TMEM177,
HSPA1A, RBM15B, DLGAP4, MED11, TMEM263, MRPL13, PRDX1, DSG2, BRIP1, MIIP, KNOP1, TRAPPC6A, TSPO, SP3, EDEM1, GGNBP2, B3GAT3, TMEM219, POTEF, INPP4A, RAB7A, DCTN2, C5orf24, KNTC1, USP24,
OAT, ATAD5, DNAJC5, YTHDF3, SCAP, HSD17B8, MFN1, PEX39, CDC7, TRIM5, TUBA1B, DDTL, ZRANB1, DNAJC11, C12orf57, MBOAT7, RNF103-CHMP3, BAK1, HDAC11, SH3BP4, GATC, ARHGAP5, AGPAT1, DCXR, MLXIPL,
SLC25A3, PEF1, TSEN34, MLST8, IPO13, THTPA, TMEM256, BCL2L13, LRRC41, MGRN1, SLC22A17, CYTH2, PARL, TSLIG3A, SNRNP40, RPS19, EIF2D, ZNF771, PHF1, PTCD3, PRCP, MFN2, CHCHD1, YPEL5, MED30,
CERS2, MZT2A, RPL7, SKIL, SLC61A1, SLBP, NAA38, ECE1, RUSC1, MRPS34, SELENOS, NDUFB5

Link: https://pubchem.ncbi.nlm.nih.gov/compound/11104823
